# BRD-K86761848_-666_A375_6.0_h_10.0_um

Organism: Homo sapiens
Source: Harmonizome dataset LINCS L1000 CMAP Signatures of Differentially Expressed Genes for Small Molecules
Set type: small molecule perturbation
Association: gene-small molecule associations by differential expression of gene following small molecule perturbation
Measurement: gene expression by L1000 assay

Increased expression (114):
- SLC7A7 (solute carrier family 7 member 7)
- NEB (nebulin)
- 1060P11.3
- PPIB (peptidylprolyl isomerase B)
- PXMP2 (peroxisomal membrane protein 2)
- HMG20B (high mobility group 20B)
- USP3 (ubiquitin specific peptidase 3)
- PMAIP1 (phorbol-12-myristate-13-acetate-induced protein 1)
- RFTN1 (raftlin, lipid raft linker 1)
- BTG1 (BTG anti-proliferation factor 1)
- DDIT4 (DNA damage inducible transcript 4)
- SLC39A8 (solute carrier family 39 member 8)
- SLCO4A1 (solute carrier organic anion transporter family member 4A1)
- HMOX1 (heme oxygenase 1)
- PON3 (paraoxonase 3)
- DNAJB9 (DnaJ heat shock protein family (Hsp40) member B9)
- THBS1 (thrombospondin 1)
- WARS1 (tryptophanyl-tRNA synthetase 1)
- ETS2 (ETS proto-oncogene 2, transcription factor)
- SRC (SRC proto-oncogene, non-receptor tyrosine kinase)
- TRIB3 (tribbles pseudokinase 3)
- EGR1 (early growth response 1)
- IGHM (immunoglobulin heavy constant mu)
- MALL (mal, T cell differentiation protein like)
- YARS1 (tyrosyl-tRNA synthetase 1)
- SERPINB2 (serpin family B member 2)
- CHIC2 (cysteine rich hydrophobic domain 2)
- PAPSS2 (3'-phosphoadenosine 5'-phosphosulfate synthase 2)
- CXCL8 (C-X-C motif chemokine ligand 8)
- CXCL3 (C-X-C motif chemokine ligand 3)
- ATF3 (activating transcription factor 3)
- FAM13A (family with sequence similarity 13 member A)
- HERPUD1 (homocysteine inducible ER protein with ubiquitin like domain 1)
- GABRP (gamma-aminobutyric acid type A receptor subunit pi)
- DDIT3 (DNA damage inducible transcript 3)
- XBP1 (X-box binding protein 1)
- EIF2S2 (eukaryotic translation initiation factor 2 subunit beta)
- ATF4 (activating transcription factor 4)
- IGFBP3 (insulin like growth factor binding protein 3)
- MFAP5 (microfibril associated protein 5)
- PTGS2 (prostaglandin-endoperoxide synthase 2)
- MT1E (metallothionein 1E)
- GAS1 (growth arrest specific 1)
- H2BC12 (H2B clustered histone 12)
- SLC7A11 (solute carrier family 7 member 11)
- MARS1 (methionyl-tRNA synthetase 1)
- CXCL2 (C-X-C motif chemokine ligand 2)
- CEBPG (CCAAT enhancer binding protein gamma)
- H1-2 (H1.2 linker histone, cluster member)
- KLF2 (KLF transcription factor 2)
- DUSP1 (dual specificity phosphatase 1)
- SARS1 (seryl-tRNA synthetase 1)
- H1-0 (H1.0 linker histone)
- ISG20 (interferon stimulated exonuclease gene 20)
- STK26 (serine/threonine kinase 26)
- ARHGEF2 (Rho/Rac guanine nucleotide exchange factor 2)
- EFNA1 (ephrin A1)
- UFM1 (ubiquitin fold modifier 1)
- DCN (decorin)
- ATP2B1 (ATPase plasma membrane Ca2+ transporting 1)
- PLPP3 (phospholipid phosphatase 3)
- MUC5B (mucin 5B, oligomeric mucus/gel-forming)
- CCNG2 (cyclin G2)
- KLF4 (KLF transcription factor 4)
- CBLB (Cbl proto-oncogene B)
- PPP1R15A (protein phosphatase 1 regulatory subunit 15A)
- INSIG1 (insulin induced gene 1)
- PLAC8 (placenta associated 8)
- IER3 (immediate early response 3)
- FHL2 (four and a half LIM domains 2)
- HSPA13 (heat shock protein family A (Hsp70) member 13)
- KRT6B (keratin 6B)
- ZFP36 (ZFP36 zinc finger CCCH-type)
- CEBPB (CCAAT enhancer binding protein beta)
- RGCC (regulator of cell cycle)
- NFKBIA (NFKB inhibitor alpha)
- KRT14 (keratin 14)
- WASHC4 (WASH complex subunit 4)
- AARS1 (alanyl-tRNA synthetase 1)
- PDLIM5 (PDZ and LIM domain 5)
- JUN (Jun proto-oncogene, AP-1 transcription factor subunit)
- MMP1 (matrix metallopeptidase 1)
- EEF1A2 (eukaryotic translation elongation factor 1 alpha 2)
- VCAN (versican)
- CARS1 (cysteinyl-tRNA synthetase 1)
- MAFF (MAF bZIP transcription factor F)
- BTG2 (BTG anti-proliferation factor 2)
- RGS2 (regulator of G protein signaling 2)
- PMM2 (phosphomannomutase 2)
- GARS1 (glycyl-tRNA synthetase 1)
- ASNS (asparagine synthetase (glutamine-hydrolyzing))
- H2BC8 (H2B clustered histone 8)
- FLRT3 (fibronectin leucine rich transmembrane protein 3)
- MYC (MYC proto-oncogene, bHLH transcription factor)
- CA2 (carbonic anhydrase 2)
- PIK3R1 (phosphoinositide-3-kinase regulatory subunit 1)
- AREG (amphiregulin)
- H2AC6 (H2A clustered histone 6)
- S100P (S100 calcium binding protein P)
- DUSP5 (dual specificity phosphatase 5)
- TIPARP (TCDD inducible poly(ADP-ribose) polymerase)
- MAP7 (microtubule associated protein 7)
- DUSP6 (dual specificity phosphatase 6)
- IER2 (immediate early response 2)
- NFIL3 (nuclear factor, interleukin 3 regulated)
- PCK2 (phosphoenolpyruvate carboxykinase 2, mitochondrial)
- H2BC12L (H2B clustered histone 12 like)
- ADM (adrenomedullin)
- SFRP1 (secreted frizzled related protein 1)
- VEGFA (vascular endothelial growth factor A)
- PRSS8 (serine protease 8)
- JCHAIN (joining chain of multimeric IgA and IgM)
- GADD45B (growth arrest and DNA damage inducible beta)
- PEG3 (paternally expressed 3)

Decreased expression (74):
ACOT7 AKR1C1 AKR1C2 AKR7A2 ALG8 ASCL1 ASH2L ATP6V0E2 B3GNT1 BASP1 BHLHE41 C1S CADM1 CALM1 CCND1 CCNF CDH6 CLU COL1A2 COPS7A CPVL CTTN CXADR DDHD2 DHCR24
DLGAP5 EPHB2 ERLIN2 FABP5 FGFR1 FGFR3 GALNT2 GLIPR1 HMGCS1 HOPX HSPA1A IGFBP5 IGFBP7 ITGB2 KANK2 KCNMA1 KRT13 KRT7 LAPTM4B LCP2 LMO2 LYPD1 MLLT11 NUAK1 PI3
PIR POLE2 PPOX PTGDS PTPRN2 RAB11FIP1 RABGAP1L ROBO1 RUNX3 S100A10 SELENOP SORD SORL1 SPARCL1 SQSTM1 TACC1 TBC1D16 TFAP2B TMEM100 TMT1A TNFSF10 TRIB2 UCHL1 UCP2
